28d HPL
Rattus norvegicus, Enrichr library TG GATES 2020

Set type: genes differentially expressed in rat or human cells and tissues after a compound
Resource: https://toxico.nibiohn.go.jp/english/

Genes (102):
Prlr, LOC102548409, Rtn4, Adh1c, Obp3, Aldh1b1, Aqp11, Ppp2r1b, Gpam, L3hypdh, Chic1, Adh7, Xpnpep2, Fmo5, Slbp, Gpat4, Cav2, Plaat3, Cyp2a1, Acsl5, Rcan2, Tmem248, LOC102553917, Crybg2, Elovl6,
Aldh1a1, Slc22a8, Prmt2ip, Evc, Csad, Ddhd1, Akr1b7, Fabp2, Fgl1, Gadd45g, Cyp3a18, Tardbp, Slc22a30, Klf9, Idi1, Ugt2b34l1, Sult2a6, Chek1, Cxcl9, Adam10, LOC100366216, Rexo4, Rgs3, Chd1l, Acsf2,
Fbxo46, Mplkip, Aldh1a7, Cish, Plekhf1, Dhx36, Nim1k, Trim24, Nr0b2, Zdhhc23, Cyp4a8, Me1, Wapl, Fnip2, Sds, Psmc6, Spin2b, Slc17a3, Cdc50b, Cyp1a2, Commd2, Fam89a, Prtg, Irf2bpl, Ier2,
Spc24, Gsta3, Lss, Tubb2a, Rdh5, Qsox1, Degs1, Etv3, LOC102555400, Fdx2, Noct, Hes1, Nox4, Tfrc, Cyp26a1, Mup4l1, C1h6orf120, Gadd45a, Laptm4b, Cd63, Pnn, Cep170, Sall1, Slco3a1, Sorl1,
Zfp385a, Srd5a1
